Gene list: CPC005 A375 24H-ag 527-10.0
Species: Homo sapiens
Database: Enrichr library LINCS L1000 Chem Pert
Set type: genes differentially expressed after treatment with a drug or compound
Resource: https://clue.io/

Up-regulated or higher (79):
- UCP3 (uncoupling protein 3)
- ANXA2P1 (annexin A2 pseudogene 1)
- ITGB5 (integrin subunit beta 5)
- ARID5B (AT-rich interaction domain 5B)
- UGCG (UDP-glucose ceramide glucosyltransferase)
- ATP1B1 (ATPase Na+/K+ transporting subunit beta 1)
- KAZN (kazrin, periplakin interacting protein)
- ENPP1 (ectonucleotide pyrophosphatase/phosphodiesterase 1)
- PTK2B (protein tyrosine kinase 2 beta)
- CCND2 (cyclin D2)
- CDC14B (cell division cycle 14B)
- ASRGL1 (asparaginase and isoaspartyl peptidase 1)
- CYP2E1 (cytochrome P450 family 2 subfamily E member 1)
- MACO1 (macoilin 1)
- TAPBPL (TAP binding protein like)
- IQCH (IQ motif containing H)
- ATP2A3 (ATPase sarcoplasmic/endoplasmic reticulum Ca2+ transporting 3)
- PPP1R14B (protein phosphatase 1 regulatory inhibitor subunit 14B)
- BAZ2A (bromodomain adjacent to zinc finger domain 2A)
- SPICE1 (spindle and centriole associated protein 1)
- LONP2 (lon peptidase 2, peroxisomal)
- ATP2C1 (ATPase secretory pathway Ca2+ transporting 1)
- ITGA4 (integrin subunit alpha 4)
- TATDN2 (TatD DNase domain containing 2)
- GABRA6 (gamma-aminobutyric acid type A receptor subunit alpha6)
- CBLL1 (Cbl proto-oncogene like 1)
- HDC (histidine decarboxylase)
- CSDE1 (cold shock domain containing E1)
- DYNC1LI2 (dynein cytoplasmic 1 light intermediate chain 2)
- HNRNPH2 (heterogeneous nuclear ribonucleoprotein H2)
- ATXN10 (ataxin 10)
- DTNA (dystrobrevin alpha)
- DAP (death associated protein)
- ZNRF4 (zinc and ring finger 4)
- EP300 (EP300 lysine acetyltransferase)
- NPM1 (nucleophosmin 1)
- BAX (BCL2 associated X, apoptosis regulator)
- VEGFA (vascular endothelial growth factor A)
- KLHL26 (kelch like family member 26)
- HAVCR1 (hepatitis A virus cellular receptor 1)
- HHLA1 (HHLA1 neighbor of OC90)
- AKR1C3 (aldo-keto reductase family 1 member C3)
- PRKX (protein kinase cAMP-dependent X-linked catalytic subunit)
- APMAP (adipocyte plasma membrane associated protein)
- CASQ1 (calsequestrin 1)
- JMJD7 (jumonji domain containing 7)
- BTF3P11 (basic transcription factor 3 pseudogene 11)
- PTMA (prothymosin alpha)
- GDI2 (GDP dissociation inhibitor 2)
- IL16 (interleukin 16)
- YME1L1 (YME1 like 1 ATPase)
- LAMC3 (laminin subunit gamma 3)
- HLA-DRA (major histocompatibility complex, class II, DR alpha)
- CFLAR (CASP8 and FADD like apoptosis regulator)
- RTN3 (reticulon 3)
- ITGB1BP1 (integrin subunit beta 1 binding protein 1)
- NR0B2 (nuclear receptor subfamily 0 group B member 2)
- NALF2 (NALCN channel auxiliary factor 2)
- IGHM (immunoglobulin heavy constant mu)
- NRG1 (neuregulin 1)
- AGRN (agrin)
- CDHR1 (cadherin related family member 1)
- TMEM106C (transmembrane protein 106C)
- ARL4A (ARF like GTPase 4A)
- MTCL1 (microtubule crosslinking factor 1)
- ATP5F1D (ATP synthase F1 subunit delta)
- SMC1A (structural maintenance of chromosomes 1A)
- ERLIN1 (ER lipid raft associated 1)
- ABI2 (abl interactor 2)
- CHRNA2 (cholinergic receptor nicotinic alpha 2 subunit)
- NR0B1 (nuclear receptor subfamily 0 group B member 1)
- WASHC3 (WASH complex subunit 3)
- ANXA11 (annexin A11)
- DTL (denticleless E3 ubiquitin protein ligase adapter)
- SIGLEC8 (sialic acid binding Ig like lectin 8)
- CYLD (CYLD lysine 63 deubiquitinase)
- PRKCI (protein kinase C iota)
- RELB (RELB proto-oncogene, NF-kB subunit)
- ADAMTS7 (ADAM metallopeptidase with thrombospondin type 1 motif 7)

Down-regulated or lower (31):
ADRB2, AKR1C1, ASAP3, ASGR2, ATXN7L1, BPESC1, CACNB1, CAMSAP1, CD69, COL10A1, CPNE6, CPOX, CREBBP, CREBZF, DHRS2, EML3, ESRRA, GGA2, GHR, GRN, L1CAM, L1TD1, LYSET, NEDD4L, NRSN2,
NRTN, NTRK2, SPR, TOP2A, ZNF287, ZNF821
